CRCGN010_HEPG2_24H:L07
Homo sapiens, Harmonizome dataset Carcinogenome Chemical Perturbation Carcinogenicity Signatures

phthalamide 40.2 um perturbation at 24 h in HEPG2 (Carcinogenome)

Set type: small molecule perturbation
Association: gene-small molecule perturbation associations by differential expression of gene following small molecule perturbation
Measurement: gene expression by L1000 assay

Increased expression (28):
GSTZ1, CBR1, E2F2, UBQLN2, HYOU1, BPHL, EVL, GPER1, NOTCH1, CARMIL1, RPP38, STK10, CRTAP, CCNF, RPS6KA1, PRKCH, DYRK3, ABHD6, PPARG, DDX10, P4HTM, CEP57, DRAP1, ADGRE5, PXMP2,
GARRE1, HSPA1A, TDP1

Decreased expression (26):
- ZNF586 (zinc finger protein 586)
- TRIB3 (tribbles pseudokinase 3)
- IARS2 (isoleucyl-tRNA synthetase 2, mitochondrial)
- ADI1 (acireductone dioxygenase 1)
- VDAC1 (voltage dependent anion channel 1)
- DHRS7 (dehydrogenase/reductase 7)
- YME1L1 (YME1 like 1 ATPase)
- CDKN1B (cyclin dependent kinase inhibitor 1B)
- LDHD (lactate dehydrogenase D)
- CD58 (CD58 molecule)
- TARBP1 (tRNA guanosine 2 -O-methyltransferase TARBP1)
- MRPS2 (mitochondrial ribosomal protein S2)
- TLR4 (toll like receptor 4)
- PCK2 (phosphoenolpyruvate carboxykinase 2, mitochondrial)
- ITGB1BP1 (integrin subunit beta 1 binding protein 1)
- PCMT1 (protein-L-isoaspartate (D-aspartate) O-methyltransferase)
- TM9SF3 (transmembrane 9 superfamily member 3)
- ITFG1 (integrin alpha FG-GAP repeat containing 1)
- GFPT1 (glutamine--fructose-6-phosphate transaminase 1)
- ARID5B (AT-rich interaction domain 5B)
- SNX11 (sorting nexin 11)
- FBXL12 (F-box and leucine rich repeat protein 12)
- FOXN2 (forkhead box N2)
- SQSTM1 (sequestosome 1)
- ARHGEF12 (Rho guanine nucleotide exchange factor 12)
- WASHC4 (WASH complex subunit 4)
